Gene list: GPR35 knockdown 96h A549
Species: Homo sapiens
Database: Enrichr library L1000 Kinase and GPCR Perturbations
Set type: genes differentially expressed after knockdown, knockout, mutation or overexpression of the named gene
Resource: https://clue.io/

Up-regulated or higher (300):
ZNF749, C5AR2, GPR173, PPIAL4A, GLCE, FOXP3, SUPT7L, CDX2, DISC1, ZNF550, UBTF, ZNF335, H2AC4, TRMT44, NPY2R, APC2, ZNF3, ABCA11P, MCF2, NSUN7, CRHR1, ADAM11, ZNF225, TRIM26, KLHL35,
CDK5R1, TLX2, PDE6C, DOT1L, SRRT, PRO2964, GAS8-AS1, TRPM3, RNF40, ANKRD36BP2, OR7A10, GDAP1L1, QPCTL, PLA2G2E, KRT19P2, WNT2B, GP6, CHRNA10, DHX16, ZNF41, SLC25A42, MADD, CEP104, CLDN11, LDB1,
GPR75, AHSA1, GYPE, ARL4D, ZNF80, GARNL3, NME1, NR5A1, ZNF549, DRD3, ZCCHC14, PKD2L2, SLC6A2, MBL1P, MAGIX, FOXD3, HUNK, HTR7P1, FMO6P, OR2W1, JAK3, INPP5B, ARL15, DHX34, LOC100093698,
RNF2, MC1R, PLA2R1, HCFC1, GUCY2F, PPP4R2, IL17A, MATN4, ZNF355P, TBC1D17, SIK2, GABRG3, CIITA, TBCD, ZFR2, SLC4A1AP, TM2D1, FRMD4B, SLC16A8, GRM7, CRYBB2P1, HERC2P3, SLC28A3, SCN11A, LOC100507164,
COPS7B, AANAT, PTGER3, SLC25A30, ASIC3, TAF6L, BIN3-IT1, PMS2P4, HEXA-AS1, GABARAPL3, TAOK2, SIKE1, EVX1, SUGP1, SMIM2, CYP2W1, CYSLTR1, SLC9A3, DOK1, RAB9BP1, RASSF8, POU3F1, CFAP410, FBXO22, PURG,
NTN3, CFAP43, DCAF15, NOX3, MAGEB3, NT5DC3, LINC00474, RPS27, OR2S2, KCNE1, LPCAT4, GPR50, ESS2, RBMXL2, RBM26, IL3, OR2J2, FAM13C, MKRN7P, SLIT3, KRTAP1-3, TMEM212, ZNF214, DNAJB12, CCDC9,
LRRC3, GOSR2, TACR1, GTF2F1, MAU2, AVPR1A, CHD5, DLX4, ZNF324B, INVS, NUDT7, POU3F3, SLC18A3, OR7A17, BARX1, POU1F1, CHRNB4, PDE7B, IFNA16, FLJ13224, LINC01558, ZNF471, CDK10, KLRA1P, WRNIP1,
TRIM10, CDK13, STMN3, H4C2, GPR45, AP4E1, ZNF234, MAGEB4, CNNM2, GRK1, MLNR, TRMT1, ADCY10, NPVF, TIAM1, TNFRSF4, UROD, TAF1C, ZNF484, ZNF81, SYN3, CDH20, TRBC2, RBM6, KMT2D,
YIPF4, TRPC5, C2CD2L, LPAL2, MYEF2, FOXB1, DHRS12, EPS15L1, MOG, BMP8B, LHCGR, AFF2, KLHL18, SP3P, ZBTB7A, PHF24, RASGRF1, SDK2, SPACA1, AAK1, OR2J3, TRBV10-2, TPT1, KNL1, ID2B,
CBLB, DOCK5, IL10, MROH9, TMEM144, LOC100130354, MAPKAPK5, GPR85, ST20, GLRA3, CHRNE, PTPRS, SPAM1, RNF216, BTRC, RPS15, MIF, GPER1, FOXN1, RAVER2, HR44, SEMA3D, RNF8, POU2F2, OPN1SW,
CRYGB, ZNF613, CYLC1, MAP1A, SYCE1L, COL19A1, ASB1, ANKS1B, EIF2AK1, PDE12, HAPLN2, IGSF9B, RPLP1, CLSPN, GFM1, ZNF780B, HTT, OXT, ATP2B3, H3C1, NMBR, DIAPH3, DELEC1, GPR25, HNRNPA3P1,
SLC49A3, MGC2889, ETV3, CCDC121, NPRL2, IL4, DMP1, DTNB, AFAP1, AKAP6, SLC2A11, LCOR, CCDC144A, GUCY2D, CNTN5, PPFIA3, MINAR1, CACNA1G, NPHP1, HPS1, AGAP2, IL9, CNOT4, SIGLEC8, TRAV8-3

Down-regulated or lower (300):
CHMP4A, DDX19A, MAPKAPK2, GM2A, SLC29A3, IKBKG, RHBDD3, MCM3AP, PRR34, TBCA, SEC14L3, PAX7, DUX1, ZSCAN12, TTC12, TRMT5, RAB40C, PCDHA2, OTUD7B, MYO9B, PPP2R5E, HPSE2, MTHFR, LCP1, ST8SIA2,
TRIM15, SHPK, TEDAR, TBX5, VIPR2, KHDRBS1, TPSD1, SRR, SH3GL1, CYCS, LILRA6, CCNT2, RND1, CHRNA2, ARR3, RARA, BACH1, GATAD1, GSK3A, SNTG2, GSN-AS1, KDM4B, MPP3, CCNP, TRIP10,
GTPBP1, FBXW10B, IBA57, HLA-DOA, WDR33, HRH3, CRADD, LIPA, L2HGDH, ALKBH4, RPS16, AMELY, CSNK1A1, ACSM1, FGF23, PUM1, LIMK1, CNNM1, DUS2, FZR1, CTRB2, RGS11, RHOT2, CATSPERZ, CSN3,
LRRC20, SLC66A1, BLVRA, SNX15, TFDP3, GON4L, PHAF1, ARHGEF28, SNN, VWA7, WNT8B, CCHCR1, PXN, MLH3, FAM86C1P, POPDC2, AKAP4, ZNF219, RHO, INTS11, HTR3B, MRPL28, RASSF7, C1orf159, KCNH1,
FAM76A, ARRB1, KCNQ3, PHLDB1, TRDMT1, SCLY, MPL, STUB1, ECE1, NDST4, SPPL2B, MELTF, GRIP2, RSPH6A, RPS6KA4, SLC5A5, ATF6B, GJA8, NR0B1, TBX4, ARSF, HOXA2, UNKL, CAPZB, QRICH1,
GGTLC1, ZNF248, NEUROD6, SNW1, COL4A4, CNN2, ELL, ARHGEF16, VPS28, ACHE, ATP5PO, TBC1D29P, RHPN1-AS1, SSX5, ALOXE3, HGH1, HAP1, SCMH1, PUM2, GNRH2, TNNI3K, ZKSCAN7, GPN2, CDC7, KIF2A,
PDE4D, NPY6RP, DTX2P1-UPK3BP1-PMS2P11, RBL1, HDAC3, ZNF7, NUP54, RPL15, MYNN, RGR, REPS1, PTPN21, GTF2A2, UBE2G2, PSMC3IP, COQ7, CAPN11, INTS7, CASZ1, COQ6, RREB1, EYA4, IARS2, TNP2, PFKFB2,
MYO10, PLD2, MYBPC3, MAN2B1, KRT84, AUNIP, WDTC1, KYAT1, HKDC1, HMGXB3, TRIM3, CFAP70, PIWIL2, IKBKB, PFKFB4, TAF9, TAFAZZIN, TUB, FOXL1, MYT1, GPR31, PLA2G3, TSKS, IL17RC, MTNR1B,
HNF4A, ONECUT2, BCL2L10, MED14, MOCOS, SLC15A1, RAB30, PRM1, TCF20, DIO3, NKX2-5, CCL24, TMEM164, HNF1A, SPEF1, LAMA1, TAB1, CFAP46, OR12D2, DCTN4, RHBDL1, CLASP2, OR10C1, MMP27, MUC3A,
TPSG1, TMEM156, SKP1, FSTL4, KLF15, SIGLEC7, POLDIP3, C1orf35, SLC39A9, LAMA4, ZFX, KANK3, RMND1, MATR3, PTEN, OR52A1, HROB, TCP10L3, VEZF1, P2RX2, HYDIN, RHEB, ZBTB25, MTMR12, RAB7A,
KSR1, GLB1L, NUMB, RYK, LHX1, TEX13B, PDHA2, DLD, PHKG1, TRPC1, RAPGEFL1, FGF6, VPS26A, MTMR14, TOLLIP, UNC119, CDK7, PKD2L1, SIRT6, NKAIN1, HTR1D, PCYT1B, PRSS23, TADA3, ZNF639,
POMP, ZNF821, BICDL1, NR2F6, ARMC7, ARL3, SLC25A23, YY2, ITGAE, MOS, USP2, ZNF205-AS1, TTC38, ULBP1, LOC79999, MUC8, ITPK1, RBBP9, SIRT3, CUL2, TESMIN, APAF1, NEUROD4, ADPRH, MADCAM1
